Gene list: CPC019 MCF7 6H-BRD-K57732441-10.0
Species: Homo sapiens
Database: Enrichr library LINCS L1000 Chem Pert
Set type: genes differentially expressed after treatment with a drug or compound
Resource: https://clue.io/

Up-regulated or higher (60):
- FOSL1 (FOS like 1, AP-1 transcription factor subunit)
- CDC14B (cell division cycle 14B)
- CYP2R1 (cytochrome P450 family 2 subfamily R member 1)
- ABR (ABR activator of RhoGEF and GTPase)
- TMT1A (thiol methyltransferase 1A)
- MELK (maternal embryonic leucine zipper kinase)
- CPNE3 (copine 3)
- DNAJC12 (DnaJ heat shock protein family (Hsp40) member C12)
- MLN (motilin)
- JUN (Jun proto-oncogene, AP-1 transcription factor subunit)
- DCLK1 (doublecortin like kinase 1)
- RPS6KB1 (ribosomal protein S6 kinase B1)
- PPP1R7 (protein phosphatase 1 regulatory subunit 7)
- BSPRY (B-box and SPRY domain containing)
- DNAJC4 (DnaJ heat shock protein family (Hsp40) member C4)
- WASHC3 (WASH complex subunit 3)
- MSX1 (msh homeobox 1)
- GJB3 (gap junction protein beta 3)
- KDM6A (lysine demethylase 6A)
- HSPH1 (heat shock protein family H (Hsp110) member 1)
- LAMB4 (laminin subunit beta 4)
- HTR2C (5-hydroxytryptamine receptor 2C)
- IL16 (interleukin 16)
- ATP6V0E1 (ATPase H+ transporting V0 subunit e1)
- CALCRL (calcitonin receptor like receptor)
- OR10J1 (olfactory receptor family 10 subfamily J member 1)
- DUSP6 (dual specificity phosphatase 6)
- SLC26A1 (solute carrier family 26 member 1)
- DICER1 (dicer 1, ribonuclease III)
- ZNF329 (zinc finger protein 329)
- CEP104 (centrosomal protein 104)
- ZWILCH (zwilch kinetochore protein)
- TBC1D1 (TBC1 domain family member 1)
- CMPK1 (cytidine/uridine monophosphate kinase 1)
- KCNQ2 (potassium voltage-gated channel subfamily Q member 2)
- OAT (ornithine aminotransferase)
- EML3 (EMAP like 3)
- ABI2 (abl interactor 2)
- ZSWIM1 (zinc finger SWIM-type containing 1)
- APMAP (adipocyte plasma membrane associated protein)
- ATP1B1 (ATPase Na+/K+ transporting subunit beta 1)
- TDP2 (tyrosyl-DNA phosphodiesterase 2)
- IGHM (immunoglobulin heavy constant mu)
- NR2E3 (nuclear receptor subfamily 2 group E member 3)
- XK (X-linked Kx blood group antigen, Kell and VPS13A binding protein)
- PHAF1 (phagophore assembly factor 1)
- ZWINT (ZW10 interacting kinetochore protein)
- PGAM1 (phosphoglycerate mutase 1)
- NSDHL (NAD(P) dependent 3-beta-hydroxysteroid dehydrogenase NSDHL)
- DPF2 (double PHD fingers 2)
- HTR3A (5-hydroxytryptamine receptor 3A)
- TCF21 (transcription factor 21)
- HLA-DRA (major histocompatibility complex, class II, DR alpha)
- CHAC1 (ChaC glutathione specific gamma-glutamylcyclotransferase 1)
- PTPN21 (protein tyrosine phosphatase non-receptor type 21)
- CAPN10 (calpain 10)
- ZSCAN5A (zinc finger and SCAN domain containing 5A)
- IL6ST (interleukin 6 cytokine family signal transducer)
- DMP1 (dentin matrix acidic phosphoprotein 1)
- INTS9 (integrator complex subunit 9)

Down-regulated or lower (28):
- PAN2 (poly(A) specific ribonuclease subunit PAN2)
- WIPF2 (WAS/WASL interacting protein family member 2)
- IDE (insulin degrading enzyme)
- BMP1 (bone morphogenetic protein 1)
- EN1 (engrailed homeobox 1)
- CCDC81 (coiled-coil domain containing 81)
- ELSPBP1 (epididymal sperm binding protein 1)
- CSNK1A1 (casein kinase 1 alpha 1)
- BTBD3 (BTB domain containing 3)
- GRIN1 (glutamate ionotropic receptor NMDA type subunit 1)
- ASAP3 (ArfGAP with SH3 domain, ankyrin repeat and PH domain 3)
- JPT2 (Jupiter microtubule associated homolog 2)
- RFX5 (regulatory factor X5)
- DCAF7 (DDB1 and CUL4 associated factor 7)
- BCLAF1 (BCL2 associated transcription factor 1)
- ARHGAP35 (Rho GTPase activating protein 35)
- NMT1 (N-myristoyltransferase 1)
- PRUNE1 (prune exopolyphosphatase 1)
- PDE4DIP (phosphodiesterase 4D interacting protein)
- ANAPC5 (anaphase promoting complex subunit 5)
- AMDHD2 (amidohydrolase domain containing 2)
- CUL3 (cullin 3)
- TFEB (transcription factor EB)
- ABCC6 (ATP binding cassette subfamily C member 6)
- ANK1 (ankyrin 1)
- ARHGAP33 (Rho GTPase activating protein 33)
- ETHE1 (ETHE1 persulfide dioxygenase)
- ABCC8 (ATP binding cassette subfamily C member 8)
